Gene list: Rapamycin_SNU-423
Species: Homo sapiens
Database: Harmonizome dataset Tahoe Therapeutics Tahoe 100M Perturbation Atlas
Description: Rapamycin perturbation in SNU-423 cell line (Tahoe Therapeutics)
Set type: drug perturbation
Association: gene-drug perturbation associations by differential expression of gene following drug perturbation
Measurement: gene expression by RNA-seq

Increased expression (100):
- SOD2 (superoxide dismutase 2)
- AKAP12 (A-kinase anchoring protein 12)
- COL6A3 (collagen type VI alpha 3 chain)
- IGFBP3 (insulin like growth factor binding protein 3)
- HSP90B1 (heat shock protein 90 beta family member 1)
- TRIO (trio Rho guanine nucleotide exchange factor)
- DST (dystonin)
- FTH1 (ferritin heavy chain 1)
- VCAN (versican)
- VEGFA (vascular endothelial growth factor A)
- EEF2 (eukaryotic translation elongation factor 2)
- RND3 (Rho family GTPase 3)
- BNIP3 (BCL2 interacting protein 3)
- RAI14 (retinoic acid induced 14)
- PGK1 (phosphoglycerate kinase 1)
- CDH13 (cadherin 13)
- HLA-E (major histocompatibility complex, class I, E)
- PDE10A (phosphodiesterase 10A)
- GBE1 (1,4-alpha-glucan branching enzyme 1)
- SPTBN1 (spectrin beta, non-erythrocytic 1)
- ABCA1 (ATP binding cassette subfamily A member 1)
- KCNMA1 (potassium calcium-activated channel subfamily M alpha 1)
- TMSB4X (thymosin beta 4 X-linked)
- PHF3 (PHD finger protein 3)
- MYH9 (myosin heavy chain 9)
- GRIN2A (glutamate ionotropic receptor NMDA type subunit 2A)
- ADM (adrenomedullin)
- MMP12 (matrix metallopeptidase 12)
- MACF1 (microtubule actin crosslinking factor 1)
- AGAP1 (ArfGAP with GTPase domain, ankyrin repeat and PH domain 1)
- HSPA5 (heat shock protein family A (Hsp70) member 5)
- ELL2 (elongation factor for RNA polymerase II 2)
- BACE2 (beta-secretase 2)
- MAGI2 (membrane associated guanylate kinase, WW and PDZ domain containing 2)
- CTSB (cathepsin B)
- GLIS3 (GLIS family zinc finger 3)
- FRMPD4 (FERM and PDZ domain containing 4)
- IGFN1 (immunoglobulin like and fibronectin type III domain containing 1)
- HIVEP2 (HIVEP zinc finger 2)
- FN1 (fibronectin 1)
- AFF3 (ALF transcription elongation factor 3)
- CANX (calnexin)
- ZMYND8 (zinc finger MYND-type containing 8)
- PPP1R15A (protein phosphatase 1 regulatory subunit 15A)
- MXI1 (MAX interactor 1, dimerization protein)
- APP (amyloid beta precursor protein)
- ZNF292 (zinc finger protein 292)
- TNS3 (tensin 3)
- OSBPL8 (oxysterol binding protein like 8)
- TPT1 (tumor protein, translationally-controlled 1)
- EGFR (epidermal growth factor receptor)
- SDK1 (sidekick cell adhesion molecule 1)
- PAPPA (pappalysin 1)
- MYOF (myoferlin)
- CADM1 (cell adhesion molecule 1)
- CALR (calreticulin)
- WDFY1 (WD repeat and FYVE domain containing 1)
- STC2 (stanniocalcin 2)
- FMNL2 (formin like 2)
- IER3 (immediate early response 3)
- TMEM132D (transmembrane protein 132D)
- COL4A2 (collagen type IV alpha 2 chain)
- BTG1 (BTG anti-proliferation factor 1)
- PHF21A (PHD finger protein 21A)
- HSP90AB1 (heat shock protein 90 alpha family class B member 1)
- DIAPH2 (diaphanous related formin 2)
- KDM3A (lysine demethylase 3A)
- AKT3 (AKT serine/threonine kinase 3)
- OGA (O-GlcNAcase)
- TANC2 (tetratricopeptide repeat, ankyrin repeat and coiled-coil containing 2)
- OPTN (optineurin)
- IMMP2L (inner mitochondrial membrane peptidase subunit 2)
- IGF2R (insulin like growth factor 2 receptor)
- IQCJ-SCHIP1 (IQCJ-SCHIP1 readthrough)
- ABI3BP (ABI family member 3 binding protein)
- ATRX (ATRX chromatin remodeler)
- ATP13A3 (ATPase 13A3)
- ERO1A (endoplasmic reticulum oxidoreductase 1 alpha)
- EEF1A1 (eukaryotic translation elongation factor 1 alpha 1)
- PLOD2 (procollagen-lysine,2-oxoglutarate 5-dioxygenase 2)
- COL5A1 (collagen type V alpha 1 chain)
- NAP1L1 (nucleosome assembly protein 1 like 1)
- AHNAK (AHNAK nucleoprotein)
- INHBA (inhibin subunit beta A)
- BASP1 (brain abundant membrane attached signal protein 1)
- P4HA1 (prolyl 4-hydroxylase subunit alpha 1)
- NAMPT (nicotinamide phosphoribosyltransferase)
- PTPRK (protein tyrosine phosphatase receptor type K)
- AKAP13 (A-kinase anchoring protein 13)
- NPM1 (nucleophosmin 1)
- HNRNPU (heterogeneous nuclear ribonucleoprotein U)
- CEP250 (centrosomal protein 250)
- YEATS2 (YEATS domain containing 2)
- USP9X (ubiquitin specific peptidase 9 X-linked)
- AFF4 (ALF transcription elongation factor 4)
- LRRFIP1 (LRR binding FLII interacting protein 1)
- EIF3A (eukaryotic translation initiation factor 3 subunit A)
- ZMIZ1 (zinc finger MIZ-type containing 1)
- BNC2 (basonuclin zinc finger protein 2)
- FNDC3B (fibronectin type III domain containing 3B)

Decreased expression (100):
GAPDH, TMSB10, FTL, HLA-B, SPARC, MT2A, RPS6, MARCKS, RPS19, B2M, DCBLD2, RPL35A, RPS23, HSP90AA1, RPLP1, PABPC1, RPS4X, RPLP2, RPL19, RPS21, NUCKS1, RPL11, VCL, IFITM3, RPL23,
RPL9, ACTG1, RPS13, RPL36, RPL32, RPL35, EXT1, RPL12, RPS12, RPL7A, TXNIP, PHLDB2, RPL28, FRMD4A, POTEF, MKI67, LOC112694756, RPS8, RPLP0, S100A9, RPL5, RPS10, RPL7, RPL37A, EIF1,
RPS27, PFN1, RPS14, RPS29, IFI6, VDAC1, EGR1, SERPINE1, RPL8, DUSP5, TXNRD1, CCNL1, RPS15, TOP2A, CST3, RPL36A, CENPF, KLF6, IFITM1, HSPD1, FOSL1, RPL31, ISG15, UBA52, UQCRB,
RPS25, RPS11, SLC25A3, RPS20, ATP2B1, CD44, IFIT2, POLR2A, STAT1, HMGA1, UBB, RPL10A, NKTR, BCKDHB, ATP5F1B, ITGB1, RPL30, CELF1, LGALS1, PKM, DEK, RACK1, PTMA, HMGB1, TAPBP
